CRCGN014_HEPG2_24H:I11
Homo sapiens, Harmonizome dataset Carcinogenome Chemical Perturbation Carcinogenicity Signatures

mitoxantrone 10.0 um perturbation at 24 h in HEPG2 (Carcinogenome)

Set type: small molecule perturbation
Association: gene-small molecule perturbation associations by differential expression of gene following small molecule perturbation
Measurement: gene expression by L1000 assay

Increased expression (1000):
BPHL TENT4A GHR CAPN1 SHB ATP11B PPP1R13B UBE2L6 LCN2 FAIM FUT1 H2BC21 MSRA DYRK3 CPSF4 IL1B SMIM40 DNMT3A CDC45 SLC27A3 CIAO3 PTK2B IFNAR1 MUC1 PTGS2
CCL2 PIK3CA PSMB10 STIMATE NMU FCHO1 PLP2 UBQLN2 TERT HAT1 BZW2 GPC1 ARL4C NOTCH1 TCEA2 DFFA RTL8A RFNG PRR15L SQOR CHAC1 MMP2 GRHL2 TRAPPC6A P4HTM
LOXL1 TSC22D3 PLA2G4A HEBP1 NR1H2 TESK1 TMEM109 DECR1 NPDC1 TSEN2 ZNF362 PRKAG2 TFAP2A ITFG1 INPP4B CAB39L MCOLN1 PRKX STK10 SH3BP5 DNM1 MAMLD1 CXCR4 CORO1A PTK2
BUB1B ACKR3 RAB21 ETS1 TIMP2 AP3B2 PCLO TRIM13 SCRN3 FGFR2 S100A14 SUSD4 JCAD TRHDE BHMT SORBS3 TOP6BL RAC2 SOCS2 PCK1 SNX7 TMEM40 HTRA1 H1-5 IFT54
CYB561 OPRK1 SLC30A4 SLC27A6 COL4A1 TLR3 SNX13 CYSLTR1 SPTBN2 RTN2 ST3GAL5 ISYNA1 FAABTP SPINT1 EML3 SLC25A1 AOC1 LY6H PRSS12 TAGLN3 SUGCT MLLT11 DPYSL3 H2BC17 SLC16A2
IGFBP3 STX4 RGCC CUBN LYN HAO2 SLITRK2 SLC2A11 PTPN6 CTSD KCNS3 CYP4A11 CYP39A1 BAMBI EGF CAMSAP2 FZD1 BTK DDX42 GABRD SPATA7 GADD45A FGF5 MTFR1 KL
RNF44 GABRA4 SLC6A3 ABCC5 DGCR6L HEG1 PTH1R RIPK4 SORCS3 EPS8L1 TEP1 SH3D19 ANO2 SLC6A16 JADE2 CAV1 PRKN HPSE XPNPEP3 SBDS MOK ARMCX4 UPB1 CEBPD H2AJ
TMEM39B ARMCX5-GPRASP2 PTMS TRHR TAS2R9 SLC17A4 AIFM2 GPR45 PNLIPRP1 RIDA KIAA0408 TREM1 UNC13A FAM204A IL10RB ABHD6 LRPAP1 NMRK1 GPR153 RIC3 IPO13 OR2C1 TMEM35B FBXL12 FSHR
ATG10 AIPL1 ANGPTL3 TBXA2R CDKL3 TEX13A SLC6A9 EML1 AJAP1 RPS6KA6 FAM246A ELAC1 ACKR5 GPR32 RPGRIP1L HUNK H2BC3 SLC5A12 C5AR2 CALM3 ADGRF1 TAS2R7 ADGRG1 KIF26B FEZF2
HCN4 HSPB1 PDE5A ST18 DGKA POU6F2 PI4KA GPR85 KCNJ1 PLVAP PBLD NVL CAMK1D BTC NOL3 LTB GSTA1 RANBP17 IFT38 ECM2 RNF170 CALCR MC5R GPR50 PGAP4
MN1 H1-4 SPRYD7 FKBP4 GPR87 MEST RSU1 MYO1D ALK TSPAN12 UCP1 VGLL1 SERPINB7 CD200R1 B3GALT2 ZNF74 FLT4 OR2B2 GLI2 WRNIP1 ATP6V1B1 HTR1E LPAR2 OXCT1 NCS1
LRAT FOLR3 RNF17 MOCS1 TAS2R4 MPC2 STAP2 ADAM2 SULF1 DPYS LINC02854 KIR3DL1 ECM1 SPACA1 TAPT1 HSFX2 KRT12 NPHP1 DCC NIPAL2 COLEC10 PLPPR4 GJB5 GPLD1 ACOT13
NPRL3 BRINP1 SOX2 PROZ EDN1 NRXN3 GABRR1 UMOD DIPK1A ITGAE GPR18 ZNF471 CTSL TAS2R10 PRMT8 CHRM2 FRMPD4 PVRIG ICAM5 PRRG4 TBC1D8B HSF2BP RND3 GABRG3 MOB3B
ZC4H2 ARHGAP8 AFM TBX5 UFD1 ZFYVE21 NMBR MYO1B CCDC25 CLDN14 APOBR PEDS1 CHST4 KCNK3 IKBKB SYNPO ADAM18 TMEM204 CAV2 NPVF AMOT CCDC181 CELA2B DNAJC28 CACNB3
TXNRD3 PRDM9 DOC2A MAGI2 H1-2 TAB1 ADRA2B H2BC15 EPHA3 MYCL SPIN2A UTS2 NIPAL3 SLC15A3 GFOD1 SRD5A3 DOP1B CHRNB4 ZFP2 ZNF749 SLC34A1 VPS8 CEP70 C2CD2 BEX4
GRM6 EPN3 VAMP7 KCNB2 CYB5R3 XRCC3 GHRH GRIN2B ARHGAP4 PTPRF SARM1 RAD21L1 RNF32 ATP2B3 ADCY6 FOXE3 PDE12 ARHGAP28 ONECUT1 MAGEB3 AIDA CAPN9 TAS2R3 SCN4A EHHADH
IFT57 NIPSNAP3B S100A4 RBM41 PDE6H PSG11 KIRREL1 USP53 NEUROD1 DYNLT3 ZNF234 KCNH6 DKK3 SIGLEC6 NPHS1 TAS2R16 ZNF365 RALYL AMOTL2 TCP11 LRRK1 IMPG1 GRB7 PLEKHG6 FLT1
KANSL1L IKZF2 ZIC3 SECTM1 MBTD1 PI4K2A KIAA1614 DNAI4 ARHGEF9 PEX11A CREG1 RB1 E2F2 NBEA RFX3 ZNF219 STMN3 DOCK3 ECH1 GFUS ADCYAP1 LSR PCDHA2 VGLL3 ZBTB3
EFR3B PRCP HAGH LPAR3 KLF8 MAP7 GTF3A PRDM14 NTF3 ADIRF ABCG4 CCDC144A OR12D3 SMYD3 MBD5 PCDHA9 DNASE1L1 EIF2AK1 THNSL1 GNAT2 NOX3 SYCP1 VN1R1 FAM234B ALOXE3
SFTPB CRISP2 TBX1 H2BC6 PLA2G2F FBXW10B TNNT1 ADRA1A RXYLT1 CPA2 IMPG2 RAI14 SLC28A1 FBXL18 NEU2 ZNF514 ACKR2 SFT2D2 ITSN1 MSLN GPRASP1 OR3A2 ARNT2 OR10H3 HEMK2
SEPTIN5 IFNA8 TBX6 MAPK11 RRAGB SEMA3D CSNK1E SOX11 PSORS1C1 ZNF345 ULBP1 SRI DNAAF5 NHLRC2 ADIPOR1 KRTAP9-9 AMELY THPO MECR YPEL5 BNC1 BICDL1 AP3S1 FABP3 GDI1
HPSE2 EXT1 ATXN10 NEUROD4 ESRP1 CAPN11 KERA ZDHHC13 F2RL2 LILRB5 IVNS1ABP CSPG4 ST8SIA3 PTPRC ZNF710 ADAMTS20 AIRIM H2BC12 G6PC2 IMPACT DRAM1 KCNA4 USP29 PCDHA6 FSCN2
ALDH7A1 ZMYM3 TRO IKBKE CDC42EP3 CABP5 COL8A2 HABP2 CLCNKB ZNG1A CACNA2D1 PARM1 KRTAP2-3 TMEM212 MSH4 RNF186 IFNA6 ARRB2 MASP1 TOMM34 TRIM49D2 PSME3IP1 SOX18 RIPPLY2-CYB5R4 RTL10
UBQLN3 PYDC1 WNT8B FKBP8 AP2S1 ANXA9 RBPJL HS3ST3A1 ANGPTL2 INSL5 PFKM SLC22A13 CMC4 GPRC5D CBLN1 CA4 MYH15 INSRR SLC38A4 PAF1 RBFOX2 PPP2R3A ARHGAP22 TP53I11 MTERF4
GRM5 TEX12 DIAPH3 PCDH11X CD63 CYP2J2 RHBDL1 PTPRU PRAMEF10 GABRA3 CTAGE1 PALM TRMT2B TRPM4 ESPL1 PCDHGA11 GLRA3 HPGDS FAM153A SPATA6L PARP8 SLC1A7 CRIPTO3 POLR1B CD83
ECHDC3 GCNT4 SSPN MARK1 CDH6 TMEM120B NIT1 NPRL2 ZNF395 ZNF467 LEFTY1 H2AP ARF3 DUSP4 THY1 XRCC2 GPC5 TRPC4 ADAM9 METTL8 NUCB2 IFNA5 DUOX1 FAM149B1 FGF23
CYP2C8 KAT2B KRT37 CTNND1 KIAA0930 SEMA4F NHLH2 CACNG3 TLL1 SYNDIG1 GK2 CD47 GLT8D2 SHOX CTBP2 PLCH2 ABLIM3 CPLANE1 METTL2A TRIM46 SPAM1 PATJ BRDT NCF1 CLIC5
NUCB1 NUAK2 REM1 FGF12 RBM8A HECW1 PRKG1 PRH1-TAS2R14 HOXD13 DRD1 SLCO3A1 NDUFAF5 TUSC3 BTBD7 SEMA3E IQCE P2RY4 NAT8 MTNR1A RADX NPTX2 ALDOB GEMIN8 PAFAH2 SCN11A
KCNMA1 ARMCX1 DNAH2 EFNB3 ZNF623 EMP3 RMDN3 LAMB4 RARG PDE9A TRMT9B IFT22 EPHX1 CRYBG2 ADAP2 HTATSF1 COL5A2 ESM1 NTNG2 PPDPF ZBED2 FGF18 NXPH4 PRAF2 GBA3
ARHGEF16 GJA9 SLC22A14 SLC15A1 CCR9 HTR6 JAG2 DUSP11 CDADC1 SIM1 COQ8B IRGC TMLHE TMBIM1 SLC22A8 KCNJ5 COL4A3 ZIM2 CD1D BTBD2 OR3A1 ZKSCAN4 TESMIN CYP2A6 MGAM2
ADI1 KCNC4 DLK2 SDC1 CNKSR2 SMAGP HCRTR1 COBLL1 HRH4 MYF5 ZIC4 TRIM49B SLC4A8 PPM1E ZNF141 PPIP5K1 ERI3 DOCK5 NAGA MACO1 FUT3 GNG12 LRFN3 RAB13 PRSS16
TBX4 SDC3 SDF4 GNGT1 LPXN AP4E1 DBF4B SYP FOXM1 MMP9 HTR2C MYBL2 UGT1A8 EXD3 DGKB MYCN SLC12A1 ZNF248 ZNF804A ZNF157 OPN1MW3 CKMT1A EMC10 OR7C2 PCDH7
ZNF81 RUSF1 GUK1 NALF2 FBXO40 ZNF440 SLC68A1 CDH9 BTBD8 CREBL2 LMAN1L PLA2G1B STRN4 CA7 FRAS1 SIRT5 BSN IRF6 ZNF573 OR2J3 CELSR1 ITGA1 KRT4 MAGI1 RAB6B
TAF13 LRP2 RHBDF1 SCARF1 KCNJ8 KCNMB3 PTPN14 ADCY9 BANK1 BDKRB1 TNP2 ZNF80 RAVER2 OR7A10 SYN2 NFKBIE SLC7A10 HDHD5 IL37 PDE6C USH2A QTMAN TIGD6 IL22 RRH
SERPINB2 SPAG8 CYP4B1 IFT70A PSMB9 CAPN2 TCF7L1 SPI1 SNAP29 NXPH3 HOXA2 SLIT3 LDOC1 GSTP1 CTSO UBE2W HTR3B THAP4 SLC26A4 MLNR PROP1 SPEG TULP1 CFAP43 IL1A
CCDC121 GPR6 ATP10B KIR2DL5A CDHR5 PSG7 DENND1A NFATC4 GRIK4 NDST4 CYP26A1 DRD3 SLC6A12 CDH22 CRIM1 LAMP3 SEMA3F CERK BRS3 SLC16A8 TREH PLEKHG5 OR12D2 MYEF2 ARL2BP
PRKCE IAPP SYT13 MAGEB4 PSG4 SLC22A6 VEZT TTC21B SLC25A30 RDH8 CHST1 CCDC33 KRT32 PSMC5 WNT4 ROBO3 ARL15 IL12B TMEM254 TAS2R8 INSIG1 MTM1 CASP10 WNT7B PDE6B
GRIK1 ERC2 PPT1 WDR5B THSD4 RTL8C POU6F1 IQCK RUNDC3A TMEM35A SCMH1 DDX25 P3H2 CMKLR2 CACNA1C MORC1 NELL1 ODAD2 GJB4 KLK8 TAPBP BIRC7 ARHGAP35 FOXD2 TRIM10
PIGB GRM8 ANKMY2 PDYN MYO3A KCNAB1 HLX CLUL1 ASCL3 MSI1 SYN1 PMFBP1 BEST2 TNFRSF11A H2BC14 ESR2 KDR IFNA1 NDST1 VIM MCHR1 TLX2 GNAT1 TCIRG1 TFDP2
TRPV5 KCNJ14 RFPL3 FRMPD1 TRAP1 KCNA10 SHCBP1L ARPC2 PTPRK DNASE1 ARMC9 SHISAL1 G6PC1 NPHS2 GRIA4 ALG12 SCPEP1 ZNF585B FETUB EGLN3 ZNF500 SV2A INTS1 ICAM4 PDE1A

Decreased expression (692):
NFKBIA, MYC, THAP11, PUF60, FASTKD5, TXLNA, KDM3A, SCAND1, IER3, TIMM9, TCERG1, CASC3, HERPUD1, KEAP1, SUV39H1, EAPP, RFC2, ABCF3, RPS4Y1, CDK7, DNM1L, RPP38, SPAG4, SLC35F2, KLHL21,
DNAJB1, ATP1B1, ARFIP2, ZW10, TGFBR2, UBE3C, RNASE7, PLEKHJ1, ATMIN, CEBPA, SACM1L, YTHDF1, CCNA2, TOP2A, CLTC, PPP2R3C, CEMIP2, RNMT, MAP3K4, CLPX, GLOD4, FHL2, RRAGA, TATDN2, PCNA,
TRIB1, MELK, JMJD6, TWF2, BLCAP, FOSL1, HSPA1A, RGS2, ZBTB35, MRPS2, ABL1, C2CD5, CASP3, ENOPH1, CHERP, ANKRD10, EED, MRPL12, DUSP6, LBR, AAR2, ID2, ACBD3, ZNF443, KHDC4,
CTR9, ZDHHC6, CYTH1, SKIC2, PIP4K2B, AFG3L2, TOMM70, COPB1, TMEM11, TCTN1, POLE2, C5, CDC25B, SCAF8, TLE1, SLC7A5, AKAP8, IST1, CDC20, NOLC1, HYOU1, VAPA, ST6GALNAC2, SRP54, ZNF586,
SUZ12, ASCC3, NCOA6, TBP, VGLL4, BDH1, PRPF38B, IBTK, CDPF1, PPP1R8, RBM14-RBM4, DHX29, BLVRA, WDR43, BCL10, CHMP4B, DDIT4, CAPN7, FAT1, HSD17B11, MAPK6, TEFM, CEP76, ZCCHC8, SLC2A6,
SNAPC1, CENPN, PTS, TIPIN, EDC4, GGNBP2, ZNF518A, DBF4, IGFBP4, MGA, MLEC, COG4, GABPB1, TRAPPC4, FZD7, ADAM10, MUL1, RHOF, PRPF39, PSMC6, TXNRD1, SLC25A46, YTHDC1, DHRS11, SEC16A,
NOC3L, TBC1D4, MED17, PMPCA, NUBP2, ANKRD17, MACF1, LANCL2, NOP56, THUMPD1, SRC, RPL36AL, TERF2IP, SACS, PSMG1, HOMER1, MRPL46, SMG8, VTA1, PUM2, BTBD3, RABGEF1, ETFB, RBM7, PPM1D,
TRPC4AP, RNF4, RBM39, ADO, IQGAP2, AARS1, TLCD3A, UTP11, RPP30, CMC2, EIF4ENIF1, ARPP19, SBNO1, SLC25A44, IER2, BIRC2, DIABLO, USP1, ERBB2, THAP12, TIMM13, CDC123, EMC8, SAV1, SMAP1,
PSMD10, ICAM3, ODF2, AMDHD2, NRBF2, HOXA5, GALE, G3BP1, DUSP14, ARCN1, RIOX1, CDKN2AIP, INPP1, PLK1, KIF14, YTHDF3, COCH, MPHOSPH10, MRFAP1L1, GMFB, ARID4A, EEIG1, MARCKSL1, MAPK1IP1L, TNFRSF1A,
KRT10, AATF, HMOX1, GOLPH3, SDHAF1, NUP98, WAPL, COASY, ZBTB25, BAG2, BRIX1, PSMD7, FRAT2, MFAP1, LARP4, IGFBP1, SMN2, IPO7, ITPA, CHSY1, NAPG, RPS6KC1, SETX, CHMP6, WEE1,
ZNF207, CRY1, SLC25A13, CDKN2A, EML4, CDC6, HMGCS1, SLC19A2, CAAP1, DDX28, NPC1, MYLK, UAP1, STX5, AASDHPPT, RRP1B, KIN, MAPK13, ENDOG, NOL8, CGRRF1, ABCE1, ZNHIT3, PUM1, SRSF3,
DHRS2, ZBTB11, ARGLU1, CEBPG, LASP1, PAAF1, MRPL18, KMT5B, TCP1, EGR1, UQCR10, NAP1L4, SLC22A3, ZNF146, VPS4B, SUMF2, URM1, TBC1D3G, CAVIN2, SS18L2, B4GAT1, TOP2B, CHKA, SPPL2A, TFB1M,
SDAD1, UTP3, SUCO, FAM222B, PDF, FOXO4, SSUH2, CDK2AP2, WDR82, WTAP, ADNP, GCNT3, TSLIG3A, CDK6, KIF2C, TIMM10B, PRPF3, MIS12, SEH1L, SETD1B, EXOSC9, NOP2, MYO5C, SLC3A2, RIOK2,
LTF, SREK1, EIF6, TFB2M, GEMIN2, INTS3, ZNF189, REV3L, YTHDF2, AP1G1, NUP85, TTC4, AGMAT, SYNGAP1, MCM10, CHUK, ZNF106, MRM3, TASOR2, USP8, THOC1, MBIP, BST2, MAT2A, UBE4A,
ARPC5L, REXO4, LTN1, POLR2G, CCP110, RAB22A, CAB39, GRPEL1, DLGAP5, NCBP3, SOAT2, USP22, LRRC47, ZFPM1, PMP2, BCOR, NRIP1, PAQR6, CHPT1, CHEK1, MRPL17, RBM15, UGDH, TLR4, TMEM97,
KDM5A, DDX3Y, CSTF3, ZMIZ1, COL9A3, CWC25, NLRP2B, IL17B, MKRN2, MRPL49, SMIM10L1, LIF, PLIN2, UBP1, RBBP4, CKAP5, RTCB, IFRD2, DLAT, DDRGK1, TMOD3, DCPH1, DPF2, FNBP4, PTER,
SQSTM1, PTCD3, GMDS, TM9SF3, BTBD1, SEC23A, MRPS17, UTP18, CTCF, PLP1, ATP5MC1, IGFLR1, NINJ2, SNX5, DDX54, COQ10B, CBFB, TFAM, SCRIB, SNRPB, MRPS7, ERAL1, OTUD3, CHD1, FAM216A,
SF3B5, AKAP10, STT3A, LAMTOR3, DYNC1LI1, GRB2, SMCHD1, MED28, CCT3, NKAPD1, ZBTB38, ETV4, ANXA5, CRNKL1, ARID4B, SERPINH1, WSB2, PDCD2, FEM1B, MRPS30, GALK1, SETD5, SPDEF, GMPPA, PRP4K,
PSMB3, SEC24A, GDF15, DDX10, HDAC1, MGST2, RELB, NIP7, TSPYL1, VPS4A, NSMF, DNAAF2, SMC5, EMC6, FPGS, PYCR1, MINDY1, EBNA1BP2, FBXO11, ZZZ3, MSANTD2, MTO1, NPTN, SOX4, ZNF672,
YRDC, POLD4, DCK, RBM12, PRNP, TDG, SDHD, CEBPZ, MPZL1, CH25H, NOAZFP, NDUFAF4, FRG1, CERS1, TMEM135, CHIC2, PSMB1, GOSR1, NUDC, PSMG2, LBHD1, SDF2, ARF6, VCPKMT, TSC22D4,
SMC4, TRIAP1, CDKN1B, SULT1A2, GPATCH3, TMEM185B, CREB1, NOL11, BUD23, ABT1, CCDC86, DAG1, MRPS35, UCHL5, RLF, BCLAF1, PCDH9, LYSET, TM9SF2, SIAH2, SNRPB2, ESF1, DDX52, TRIM27, DPAGT1,
SEMA3B, UTP6, RPS6KA3, CRLF3, CLIP2, DHX15, CHEK2, ARHGEF3, RCHY1, ERH, ZCCHC24, NUP133, ZNF266, COA3, CNIH1, POLR2D, DENND4B, CST3, HAPSTR1, SAC3D1, ZNF761, TESC, PRDX1, CCDC90B, PIH1D1,
SSR1, PTBP3, MRPS16, APOH, CCDC59, ELAPOR1, GCA, TTC28, INSL4, GTF2A2, SEMA4D, HNRNPU, OCEL1, STIL, PREB, MAP2K4, PRUNE1, TGFBR3, EMID1, MMP7, TNFRSF10B, MTCL1, ITIH2, KIF13B, NCK1,
SMG5, SYNRG, GRSF1, NSFL1C, JPT1, SYNGR3, TTC38, FABP5, HSPA14, EDF1, IDH3A, SOCS6, MTHFD2, AKAP12, JADE1, RHOBTB1, RCC1L, TBPL1, CCT6A, SHCBP1, TSC1, CHMP1A, VEZF1, TSG101, ING1,
FAM168B, LRRC59, CEP43, LONRF3, SUPT16H, SNIP1, ZBTB24, UTP20, ZDHHC14, ATF4, KANSL2, VOPP1, SLF2, S100B, GEMIN4, DONSON, CNDP2, SIRT7, HDAC4, MSH6, ETNK1, PLIN3, SLIT2, PSMD3, GCH1,
HKDC1, MOGAT2, FGL1, POLR3E, ASXL1, PCM1, NOP16, USO1, IL32, FRYL, DYNLRB1, ALDH1A1, PIP5K1B, ING3, SF3A1, NUP43, PTGDS, PPP4R3B, HNRNPA2B1, SPRY2, PMF1-BGLAP, IPPK, AGR2, IGF2BP2, CHPF2,
HNRNPDL, IKZF5, ATAD2B, LONP2, DSG2, MSX1, ZNHIT6, PCF11, SIX1, ZHX2, FEN1, CGGBP1, ZNF593, SNRNP25, LRIG3, SPTAN1, G3BP2, MAP2K3, PRPF4, INTS13, RBM25, SEC23B, CDK1, KIF1B, SAP30,
RSAD1, FXR2, SPINK2, CHTOP, ITCH, POP5, SIK3, BRINP2, NANS, NPLOC4, TSR1, FKBP3, URB2, FAH, BLM, UBB, MARCHF7
